# Fluphenazine-2.5 mg/kg in Corn Oil-Rat-Liver-3d

Organism: Rattus norvegicus
Source: Enrichr library DrugMatrix
Set type: genes differentially expressed in rat or human cells and tissues after a compound
Resource: https://ntp.niehs.nih.gov/drugmatrix/

Up-regulated or higher (309):
Mtarc1, Fabp7, Gspt1, Samm50, Ctsh, Ube2g2, Vtn, Pbld1, Sdf2l1, Cpn1, G6pc1, Use1, LOC689601, Orm1, Ssr2, Srsf11, Rbm25l1, Slc35b4, Ndufb11, Akr7a3, Cyp2a2, Prkd3, Cyp2c6, Nme3, Slc7a9,
Yipf5, Serping1, Npm1, Optn, Fam98a, Rpl18, Serpina3m, Mrps12, Rraga, Wfdc2, Fh, Ciapin1, Ube2z, Bnip3l, ARD1, Pnp, Haao, Pxmp2, Emc2, Gk, Hrg, Arf5, Sult1b1, Sub1, Chrnb1,
Mocs1, Mrps11, Uox, Itih3, Arcn1, Qprt, Pfkfb1, Tst, Fkbp11, Spp2, Apoa1, Hspb3, Eef1b2, Ndufb7, Lrp1, Khk, Tat, Nrbp2, Lamtor2, Rarres2, Ccdc47, Mgll, Adamts1, Ndufs7, Mrps25,
Decr1, F10, Eif3g, Usp3, Mrps14, Swi5, Etf1, Mbl1, Prcc, Fahd2a, Txnip, Lamtor1, Mgmt, Nr1h4, Pacsin3, Mrps24, Fads2, Nsdhl, Gck, Psmd6, Adra2b, Ctsc, Dpys, Txn1, Stmp1,
Pgrmc1, Gstm1, Gsta3, Retsat, Cyp2e1, Ubl4a, Acat1, Cuta, Manf, Ndufv2, Ube2f, Timm13, Sqor, Park7, Nudt4, Cd302, Cisd1, Etfb, Ilk, Fcgrt, Ugdh, Bckdhb, Gc, Akr1a1, Nme1, Tram1,
Nr0b2, Gadd45gip1, Slc7a7, Rps19, Il33, Cpt1a, Cideb, Rps10, Herpud1, Bkgd, HSD3B, Ypel3, Thnsl2, Sec11a, Anapc5, Hspa8, Bzw1, Rbm8a, Cyb5a, Rab38, Cavin3, Bacc1, Rpl23, Glmp, Mtch2,
Cd3d, Mrps9, Eif3h, Sdf4, Nupr1, Adora3, Luc7l2, Rpl32, Eef1g, Avpr1a, Bsg, Erp29, Pck1, Rnf10, Cfi, Mfsd2a, S100b, Kdelr1, Adh1c, Mrfap1, Rdh7, P4hb, Sult1e1, Akr1d1, Rpl21,
Bcas2, Acadl, Hmgn1, Guk1, Btf3, Nit1, Mrnip, Timm23, Mrpl10, Psmd11, Cdkn1a, Fam32a, Ppp4r3a, Pitpnb, Klkb1, Rpl39, Cela1, Secisbp2l, Usp38, Insig2, Slc66a2, Pemt, Fbxw5, Hadh, Acly,
Sult1c2a, Acaa1b, Otc, Pon1, Ptgr1, Gldc, Pmpca, Hmga2, Tm9sf2, Hddc3, Ccs, Ppa1, Tpt1, C13h1orf115, Tmbim6, Adprs, Glod4, Acad8, Spcs3, Atp5f1c, Rnf139, Pah, Psmc4, Ppp1r3c, Ap2m1,
Cpb2, Alb, Slc40a1, Rnf8, Apoe, Tmed9, Cox7a2l, Cops9, Anapc11, Fetub, Hspa5, Psmd4, Sar1b, Depp1, Grpel1, Arl1, Exosc4, Psmg1, Anp32a, Canx, Ndufa3, Scp2, St3gal6, Urah, Apoa2,
Tusc3, Naxe, Psmb3, Uso1, Stbd1, Fabp1, Aph1a, Srp72, Peli1, Smim14, Sdc2, Nudt16l1, C8b, Tubb4b, Tacr1, SULT1C1, Rps3a, Tbca, Mrpl17, Taldo1, Acsl4, Copb2, Ndufa10l1, Grhpr, Nedd8,
LOC685548, Cyp2c22, Aldh6a1, Clpx, Mcee, Creld2, Mat1a, Pmvk, Nipsnap1, Myd88, Srek1ip1, Fbl, Cyp17a1, Plau, Sigmar1, Clic2, Tsc22d1, Prdx4, Ube2r2, Atp6v1c1, Fbxo9, Tmem205, Gnb1, Sod1, A2m,
Tmed10, Ugp2, Tprg1l, Glyatl2, Syt11, Rab11a, Cyp51, Rcl1

Down-regulated or lower (291):
Sult1a1, RGD1565889, Junb, Rai14, Cdc50a, Slc25a25, Kmt2b, Tbce, Hoga1, Smpd1, Aldh3a2, Atp5po, Mrps35, Ctsf, Slc6a13, Tagln2, Hnrnpm, Selenop, Rpl35a, Phb2, Ugt2b15, Csad, Rps15, Mtarc2, Atp5mc1,
Gckr, Apoa5, Dpp4, Ldhal1, Vkorc1, Ctss, Ang, Kcna2, Pgap6, Psma2, Acsl1, Ran, Gadd45a, Pon2, Os9, Ankrd13c, Eif5, Rbbp7, Fmo5, Cyp2c11, Prph, Tmem14c, Lamp2, Aox1, Gusb,
Creg1, Atp5f1a, Stt3b, Cept1, RT1-Da, Nit2, Rnase4, Vps51, Slc39a8, Lyplal1, Araf, Csrp1, Cox5a, Asic3, Cp, Aadat, Txndc15, Rpl29, Abcb11, Acox1, Ece1, Slc38a3, Echdc2, Adtrp, Cd14,
Tars1, Sdcbp, Mrps33, Serpina3n, Ebp, Serf2, Stmn1, Dcxr, Apcs, Serpina10, Cxxc5, Alcam, Prdx2, Slc10a1, Ddx6, Gjb1, Papss2, Fbp1, Hadhb, Plk2, Carhsp1, Vegfa, Akr1c14, Zfp36l1, Gabarap,
Sdhd, Rpsa, Marchf6, Gstt3, Enpp1, Nrep, Serpind1, Cyp7a1, Psmd2, Asgr1, Selenof, Cmbl, Sult2a1, Diaph1, Atp5mc2, Lman1, Kynu, C3, Mxd4, Ninj1, Hp, Agpat2, Dio1, Clec4f, Mpst,
C4bpb, Rbp1, Eci3, C1qc, Rpl10a, Hibadh, Slco2b1, Bmp1, Fmo1, Mgat4b, Dnajc3, Srsf5, Gsta2, Spon2, Hsd17b2, Popdc2, Galnt2, Ephx2, LOC100910973, Nlgn2, Comt, Litaf, Slc46a1, Pts, Htra1,
Hspe1, Gdi2, Gnmt, Ehhadh, Tm4sf4, Psma6, Atf3, Ca3, Tmub1, Gbe1, Lage3, Sc5d, Tyrobp, Mpc1, C1qa, Cxcl12, Fos, Tcp1, Ube2v2, Nr1h3, Babam2, Hal, Rpl10, Ftcd, Osgin1,
Hhex, Ahcy, Ibsp, Adi1, Pgk1, RGD1565157, Cyp1a2, Snrnp25, Rdh16, Gamt, Rps7-ps20, Tspan12, Ccl6, Slc38a2, Mgst1, Mrps5, Macroh2a1, Katnbl1, Son, Stac3, Ttn, Cd74, Cnppd1, Adipor2, Aadac,
Ptprj, Dmgdh, Rps17, Zfand6, Foxa2, UGT1A6, Acox2, Cyp3a18, Rack1, Rpl12, Slc25a30, Ppp1cb, LOC120101643, Cyp3a23-3a1, Irf1, Ube2l6, Pabir1, Uqcrh, Srd5a1, Plpp3, Kat2b, C1qb, Dus1l, Rpl6, Cbs,
Icam1, Psmb4, Anpep, Rps6, Gclm, Serpina3c, Sert1, Baat, Cycs, Fyttd1, Smad5, Akap4, Slc39a4, Nubp1, Fads1, Urod, Pop5, Itih4, Cpt2, Chpt1, Apoc1, Atp5mf, Maob, Hao2, Hsd3b7,
Hectd1, Arap1, Asgr2, Rrp7a, Abcc2, Msmo1, Ephx1, Ndufb8, Dgat2, Id3, C1s, Clta, Cd63, Idh3g, Hmgcs1, Cox7b, C5l1, Plg, Ldha, Zfp36, Sypl1, Ghdc, G0s2, Kgd4, Ccdc126,
Ier2, Psma5, Nptxr, Wbp1l, Slc37a4, Pccb, Dram2, Glod5, Psme2, Churc1, Azgp1, Rnf19a, Hacl1, Pigr, Timm10, Chkb
